Organism: Homo sapiens
Source: Enrichr library LINCS L1000 Chem Pert Consensus Sigs
Set type: genes differentially expressed after treatment with a drug or compound
Resource: https://maayanlab.cloud/sigcom-lincs/#/Download

Up-regulated or higher (243):
ABCA1, ABCC3, ABCG1, ACADVL, ACTA2, ADGRF5, ADGRG6, ADIRF, AHR, AKAP9, AKR7A2, ALDH1A3, ALDH5A1, AMIGO2, AMOTL2, ANXA1, ANXA4, APOD, APOLD1, AREG, ASPH, ASPN, ATP5MC2, ATP9A, AXL,
BAG6, BEX1, BTG1, C2CD5, CALCOCO1, CAMK2N1, CCDC92, CCN1, CCN2, CCNG2, CD44, CD55, CD9, CDK19, CDK5RAP3, CDKN1B, CDKN2C, CEACAM6, CIRBP, CLC, CLEC2B, CNPY3, COL4A1, COLEC12, COQ8A,
CREBL2, CRIM1, CST7, CTSA, CTSF, CUEDC2, CUTA, DALRD3, DDAH1, DEPP1, DHRS3, DKK1, DLC1, DNASE1L1, DOCK1, DUSP4, DUSP6, ECM1, EDN1, EGR3, EIF2D, EIF3F, EIF3L, EIF4B, EPS8,
ERBB2, F2R, FABP4, FBXW4, FCGBP, FCGRT, FEZ1, FN1, FOXN3, FOXO4, FRAT1, FST, FSTL1, G3BP1, GAA, GALC, GNAS, GNG11, GOLGA8H, GPR137B, GPX4, GRN, GSN, GSTZ1, HAUS4,
HBP1, HDAC5, HLA-B, HMGA1, HMGA2, HNMT, HSD17B11, HSD17B2, HSPA2, IFI27, IFI44L, IFI6, IFIT1, IFITM1, IFITM2, IFITM3, IGBP1, IGF1R, IMPDH2, INHBA, IRF9, IRS1, IRS2, ISG15, ITGB5,
JMJD1C, JUP, KCNJ15, KCNJ2, KCNS3, KDM3B, KLHDC2, KRT23, LBH, LDOC1, LETMD1, LMCD1, LRP10, LTBP2, LXN, MAFF, MARCKS, MARCKSL1, MET, MGLL, MGP, MLPH, MMP11, MPDZ, MRPS16,
MX1, MX2, MYBL1, MYC, MYO6, NAV2, NBR1, NDUFB1, NEDD9, NKG7, NME3, NOP53, NRP1, NT5E, OGT, ORAI3, PAPSS2, PBLD, PCMTD2, PDCD4, PDGFC, PDGFD, PDK2, PGLS, PIGP,
PIGV, PIK3IP1, PLAT, PLAU, PLEKHA5, PLPP2, PNRC1, POLD4, PPP2R5C, PRAF2, PROM1, PRSS23, PTCH1, QPCT, RAB13, RAPGEF5, RGL2, RIN2, RNASE1, RPL36, RPS27L, RPS4Y1, RPS6KA2, RTN2, SEMA3C,
SEMA5A, SH3BGRL, SH3BP4, SLC25A6, SLC2A10, SLC35E2B, SLC38A10, SMAD3, SORBS3, SPATA20, SPG11, SPOCK1, SPRY2, ST6GALNAC2, TFPI2, TGIF1, THBS1, THBS3, TM4SF1, TMEM140, TMEM50A, TMSB15A, TP53, TPBG, TPP1,
TRAPPC6A, TRIM8, TRIOBP, TSPAN14, TSPAN4, TTC31, TUBA1A, TXNIP, USP11, VPS51, VWF, WDR13, WDR45, WDTC1, WEE1, YIPF3, YPEL1, ZNF638

Down-regulated or lower (242):
TMEM70, LSS, PLA2G2A, SLC2A5, NSDHL, TIPIN, ACAT2, ASNS, PSME4, XPOT, CITED1, CEBPG, C3, PELO, LMO4, CHORDC1, NOC3L, DHCR7, RRP15, ACSL3, ORC5, NAT1, SLC7A5, SELENOT, ARL1,
GRPEL1, HMGCS1, P2RY2, PSMD6, POLR3G, CXCL13, PRPF4, GCH1, COPS2, ALDOC, LRIF1, NR2F1, NHERF1, E2F2, MRTO4, PPIF, INSIG1, NAA15, DBF4, SLC31A1, PSMD14, CYCS, HK2, ODC1, PSMA4,
TMEM100, CCDC86, RAD23B, ETF1, FASTKD3, HSPD1, SLC25A46, IDI1, EMC8, DNAJA2, SPON1, DHCR24, C7, HSPB8, CDC6, NDUFA6, HSPA14, PEA15, IQGAP2, SIAH2, PPID, SUB1, CHODL, SLC25A12, CDC25A,
HSPH1, GPM6B, DLD, TRIAP1, NOP56, ZC3H15, CDS1, DNAJB1, PRPF19, DNAJA1, SORD, PI3, PAK1IP1, PSAT1, SNRPA1, TIGAR, SLC39A8, GBP1, JPT1, FKBP14, PSMD12, PDSS1, TFRC, PGC, UQCRFS1,
HSPB1, ATG5, PLOD2, BUD23, DDX39A, STIP1, EIF3J, TIMM17A, BAG2, CYP51A1, ABCG2, SQLE, COMMD10, ASNSD1, MAPKAPK5, RAB5IF, SUCLA2, NAAA, CORO1C, DHRS2, YME1L1, PSME2, CCDC47, PGAM1, DNAJC7,
AKIRIN1, RCHY1, HSPE1, APOA1, EAF2, FASTKD5, PNP, RBP1, MRPS7, HAT1, POLE3, RDH11, MOB4, ITPR1, NDUFAF4, CHCHD3, PAICS, LSM1, TUBB2A, MAGEA6, JMJD6, MRPS30, GLIPR1, CLU, SLC26A3,
AGT, ME1, HSPA4L, CUL1, ADM, SLC44A4, TPM4, IFRD1, ARHGEF3, CNTNAP2, MRPL42, ITGB1BP1, BNIP3, AIMP1, NOP16, MRPL3, MLLT11, PEX3, CKS2, NAMPT, RAE1, GRWD1, HILPDA, HSPA5, SRPRB,
DDIT4, PHGDH, EIF5, NLRP2, SLC1A3, MRPS12, ATP5MC3, SLC15A2, PSMD11, GALNT14, MBD2, ARPC5L, GAL, PNO1, HSP90AA1, COPS4, SC5D, CHI3L2, CDC42, ITGAE, USP15, PCDH9, KPNA2, IDH3A, EBP,
SRP72, LRRC59, ASCL1, PSMG1, LCP1, LTF, ATP6V1D, TXNDC9, ATG101, ORC4, MSMO1, AK4, HIGD1A, GLRX2, ALDH3B2, CETN2, NEFH, NSMF, HP, TRIM36, RAD51C, CSTA, MSMB, GINS2, IDH1,
TF, RAP1GDS1, ZNF274, TRAPPC3, RBM34, SCD, PSMC2, EIF5B, PITX1, AMD1, FASN, FAM162A, UCHL3, TUBG1, DIO2, ACACA, TDG

Gene set: Temsirolimus
